Organism: Homo sapiens
Source: Harmonizome dataset Carcinogenome Chemical Perturbation Carcinogenicity Signatures
Set type: small molecule perturbation
Association: gene-small molecule perturbation associations by differential expression of gene following small molecule perturbation
Measurement: gene expression by L1000 assay

Increased expression (26):
NR1H2, SUV39H1, INTS3, PPARG, EVL, LCN2, CHMP6, P4HTM, SYNE2, BACE2, LYN, GSTZ1, CARMIL1, CSK, ABCC5, DYNLT3, DIPK1A, PRR15L, LPAR2, CCL2, CHN1, RXYLT1, WDR7, DYRK3, BSCL2,
CIAO3

Decreased expression (28):
- OXA1L (OXA1L mitochondrial inner membrane insertase)
- HMGCS1 (3-hydroxy-3-methylglutaryl-CoA synthase 1)
- RPN1 (ribophorin I)
- ADI1 (acireductone dioxygenase 1)
- NRIP1 (nuclear receptor interacting protein 1)
- LDHD (lactate dehydrogenase D)
- HERPUD1 (homocysteine inducible ER protein with ubiquitin like domain 1)
- ITGAE (integrin subunit alpha E)
- IARS2 (isoleucyl-tRNA synthetase 2, mitochondrial)
- VDAC1 (voltage dependent anion channel 1)
- TRIB3 (tribbles pseudokinase 3)
- NT5DC2 (5'-nucleotidase domain containing 2)
- ITFG1 (integrin alpha FG-GAP repeat containing 1)
- DSG2 (desmoglein 2)
- MAPK13 (mitogen-activated protein kinase 13)
- CHMP4B (charged multivesicular body protein 4B)
- PCNA (proliferating cell nuclear antigen)
- UGDH (UDP-glucose 6-dehydrogenase)
- PEG10 (paternally expressed 10)
- TARBP1 (tRNA guanosine 2 -O-methyltransferase TARBP1)
- FIS1 (fission, mitochondrial 1)
- SLC7A5 (solute carrier family 7 member 5)
- ZNF586 (zinc finger protein 586)
- CRELD2 (CRELD disulfide isomerase 2)
- CCNB2 (cyclin B2)
- PLEKHJ1 (pleckstrin homology domain containing J1)
- HSD17B11 (hydroxysteroid 17-beta dehydrogenase 11)
- FOS (Fos proto-oncogene, AP-1 transcription factor subunit)

Set: CRCGN010_HEPG2_24H:B18
indole 1.26 um perturbation at 24 h in HEPG2 (Carcinogenome)
